(R)-Verapamil (hydrochloride)_SW1417
Homo sapiens, Harmonizome dataset Tahoe Therapeutics Tahoe 100M Perturbation Atlas

(R)-Verapamil (hydrochloride) perturbation in SW1417 cell line (Tahoe Therapeutics)

Set type: drug perturbation
Association: gene-drug perturbation associations by differential expression of gene following drug perturbation
Measurement: gene expression by RNA-seq

Increased expression (100):
- BCL2L1 (BCL2 like 1)
- NFAT5 (nuclear factor of activated T cells 5)
- RPS12 (ribosomal protein S12)
- FTL (ferritin light chain)
- RPS3 (ribosomal protein S3)
- NEBL (nebulette)
- MYO1E (myosin IE)
- RPS4X (ribosomal protein S4 X-linked)
- RPL18 (ribosomal protein L18)
- ABTB2 (ankyrin repeat and BTB domain containing 2)
- LOC102724023 (glutamine amidotransferase class 1 domain containing 3B)
- CEMIP (cell migration inducing hyaluronidase 1)
- RPL23 (ribosomal protein L23)
- RPL37A (ribosomal protein L37a)
- CTNNB1 (catenin beta 1)
- NCEH1 (neutral cholesterol ester hydrolase 1)
- RPL36 (ribosomal protein L36)
- PMEPA1 (prostate transmembrane protein, androgen induced 1)
- HSPA8 (heat shock protein family A (Hsp70) member 8)
- EZR (ezrin)
- RPS19 (ribosomal protein S19)
- PRRC2C (proline rich coiled-coil 2C)
- RPS2 (ribosomal protein S2)
- TOB1 (transducer of ERBB2, 1)
- AKAP9 (A-kinase anchoring protein 9)
- ROCK2 (Rho associated coiled-coil containing protein kinase 2)
- RPS17 (ribosomal protein S17)
- ACTN1 (actinin alpha 1)
- SAMD4A (sterile alpha motif domain containing 4A)
- ZFP36L2 (ZFP36 like 2 zinc finger CCCH-type)
- RPL12 (ribosomal protein L12)
- HIVEP2 (HIVEP zinc finger 2)
- HUWE1 (HECT, UBA and WWE domain containing E3 ubiquitin protein ligase 1)
- DCBLD2 (discoidin, CUB and LCCL domain containing 2)
- ARIH1 (ariadne RBR E3 ubiquitin protein ligase 1)
- NACA (nascent polypeptide associated complex subunit alpha)
- MAN1A1 (mannosidase alpha class 1A member 1)
- YWHAG (tyrosine 3-monooxygenase/tryptophan 5-monooxygenase activation protein gamma)
- WWC1 (WW and C2 domain containing 1)
- RPS8 (ribosomal protein S8)
- APLP2 (amyloid beta precursor like protein 2)
- SFTPA2 (surfactant protein A2)
- SVIL (supervillin)
- DNAJB1 (DnaJ heat shock protein family (Hsp40) member B1)
- ANKRD12 (ankyrin repeat domain 12)
- EIF3A (eukaryotic translation initiation factor 3 subunit A)
- MORF4L2 (mortality factor 4 like 2)
- NEDD4L (NEDD4 like E3 ubiquitin protein ligase)
- SEPTIN9 (septin 9)
- KRT18 (keratin 18)
- PCSK5 (proprotein convertase subtilisin/kexin type 5)
- TXNIP (thioredoxin interacting protein)
- PCLO (piccolo presynaptic cytomatrix protein)
- ARHGAP42 (Rho GTPase activating protein 42)
- CTBP2 (C-terminal binding protein 2)
- SET (SET nuclear proto-oncogene)
- IGF2BP3 (insulin like growth factor 2 mRNA binding protein 3)
- SMYD3 (SET and MYND domain containing 3)
- NDRG1 (N-myc downstream regulated 1)
- DLGAP4 (DLG associated protein 4)
- CREBBP (CREB binding lysine acetyltransferase)
- B2M (beta-2-microglobulin)
- STT3B (STT3 oligosaccharyltransferase complex catalytic subunit B)
- ZSWIM6 (zinc finger SWIM-type containing 6)
- TJP1 (tight junction protein 1)
- LIMA1 (LIM domain and actin binding 1)
- EXT1 (exostosin glycosyltransferase 1)
- RALGAPA2 (Ral GTPase activating protein catalytic subunit alpha 2)
- RPL5 (ribosomal protein L5)
- MACF1 (microtubule actin crosslinking factor 1)
- RACK1 (receptor for activated C kinase 1)
- ETV6 (ETS variant transcription factor 6)
- SLC12A2 (solute carrier family 12 member 2)
- ATXN1 (ataxin 1)
- RPS27 (ribosomal protein S27)
- CDC42BPA (CDC42 binding protein kinase alpha)
- SPTBN1 (spectrin beta, non-erythrocytic 1)
- LIMS1 (LIM zinc finger domain containing 1)
- ARID1B (AT-rich interaction domain 1B)
- PITPNC1 (phosphatidylinositol transfer protein cytoplasmic 1)
- OSBPL10 (oxysterol binding protein like 10)
- CMIP (c-Maf inducing protein)
- GPHN (gephyrin)
- TRIM2 (tripartite motif containing 2)
- ADAM19 (ADAM metallopeptidase domain 19)
- EGFR (epidermal growth factor receptor)
- LRCH1 (leucine rich repeats and calponin homology domain containing 1)
- VPS13B (vacuolar protein sorting 13 homolog B)
- DOCK5 (dedicator of cytokinesis 5)
- TBC1D5 (TBC1 domain family member 5)
- NRP1 (neuropilin 1)
- SMAD3 (SMAD family member 3)
- VMP1 (vacuole membrane protein 1)
- SON (SON DNA and RNA binding protein)
- ASAP1 (ArfGAP with SH3 domain, ankyrin repeat and PH domain 1)
- NHSL1 (NHS like 1)
- SPTAN1 (spectrin alpha, non-erythrocytic 1)
- TGFA (transforming growth factor alpha)
- SOX9 (SRY-box transcription factor 9)
- SKAP2 (src kinase associated phosphoprotein 2)

Decreased expression (100):
PTMA, KRT8, FTH1, CCND1, H1-0, RPL35A, PERP, LOC112694756, HSPA5, TMEM123, S100A6, USP3, IER3, MAML2, GNAS, RAD21, TPM4, KDM3A, AHNAK, PDIA3, CTSD, ANXA2, EPCAM, RHEB, POTEF,
CALM2, GARS1, ZMYND8, TMSB4X, IRF2BP2, RBM39, YWHAZ, GAPDH, FAM3C, XPO1, NDFIP1, MATR3, GOLGA4, TMSB10, SLC25A36, SF3B2, HMGB1, KPNB1, SLC38A1, OGA, EIF4A2, CNOT2, CCNL1, GPRC5A, TRA2A,
BAZ2A, RPS13, SETD5, SLC20A2, OLA1, TCERG1, PPP1R15A, HSP90AA1, RSL1D1, ARFGEF2, SLC20A1, JUP, RPS25, CPLX2, PGK1, ATP1A4, NUFIP2, ZNF207, RPL27A, LARS1, PPP1CB, PPDPF, ACTN4, FXR1, MARCHF6,
TPT1, RPLP0, UGCG, S100A2, VDAC1, HLA-A, HSP90B1, CST3, RPS21, DEK, ADAM17, ARPC2, TAF1D, RPS24, PRPF38B, DLG1, ANKRD28, RAB1A, HMGA1, RPL34, COPB1, DDX17, P4HB, ARHGAP12, TBL1XR1
